Organism: Homo sapiens
Source: Enrichr library RNAseq Automatic GEO Signatures Human
Set type: genes differentially expressed between conditions of a GEO RNA-seq study

Up-regulated or higher (250):
ARAP3, PCOLCE, PLAU, MYO10, SMAD7, CXCR1, ITGB1, DCBLD1, BGN, KRT16P6, BMPR2, NLRP1, GCLM, ZBED2, SKIL, GPAM, ALPK2, DRAXIN, B3GNT2, FIBCD1, LAMC2, FKBP14, UCN2, SCX, SRC,
COL9A2, LAMP5, HAS2, ADGRA3, AMTN, SHISAL1, LTBP2, BPGM, RNF152, PDPN, SLFN5, ADAM12, DACT1, PLPP4, CACNA1C, GDNF, CCDC184, OVOS2P, KANK4, GLS, SLC26A6, MICAL2, COTL1, PTPRK, PTK7,
AZIN2, SMARCA1, PXN, UBD, SAT1, SPRR2F, CEACAM6, NDP, EEIG2, HOMER3, MAPK4, HAS1, ITGB6, SLC20A1, GLI2, AJAP1, CEP170, INHBA, HTRA3, MFSD12, HECW2, COL5A2, COL7A1, SPINK6, TGFBR1,
LAMA3, MT2A, CALD1, DKK3, PIK3CD, VMP1, PDLIM4, SNAI1, SOX5, WNT9A, MAGED2, EPSTI1, SOCS6, PRSS22, TBX3, NOTUM, WNT5A, FGF1, IFNWP19, HECTD2, TPPP3, HTR7, ENTPD4, KRT16P2, OSTM1,
POSTN, TPM1, SPECC1, SAMD11, TES, FNDC3B, SCG5, NTM, CRISPLD2, KCNK3, MFAP2, MAMDC2, S1PR3, DPT, COL10A1, IL1A, ADAMTS2, USB1, WNT7A, PHTF1, WNT5B, PDLIM7, CACNA1A, PHLDA1, GALNT2,
SLC9B2, SBK1, ROBO3, DIXDC1, GADD45B, TMEM132A, CHST2, SPHK1, FLRT2, EDN1, TGM2, FN1, IL11, IFNK, ITGB1P1, SMURF2, ATP1B1, COL8A1, NLRC3, CLDN17, MYH16, TMSB10, CEMIP2, LDLRAD4, ATOSB,
SLC4A3, TRIO, VCAN, ZC3H12A, OR51E1, COL5A3, ELK3, ODF2L, BMP1, PHTF2, COMP, SOCS1, KLF9, GLIS2, NFKBIZ, COL3A1, HEYL, FERMT1, CHN1, STRIP2, CYP27B1, ZFP92, TNFRSF21, FBLIM1, TSPAN2,
KLHDC8A, LOXL3, IGFBP7, PMEPA1, TPST1, ACSL4, PEDS1, GPC4, LRP12, POU4F2, SYNDIG1, ADGRE2, SLC7A5, MLXIP, STK38L, KLF7, OLFML2A, CRLF1, ENTPD7, GPC2, COL1A1, MLLT11, LMO4, MMP13, DEFB4B,
DNAJB5, MAFG, LAMB3, AMIGO2, ITGA2, INSIG1, SEMA3C, CDH11, HS3ST3A1, UPP1, PTPRN, ELOVL5, SULF1, ITGA5, COL5A1, WWC2, DEFB4A, PLAUR, FBXL21P, NINL, UBE2S, ANTXR2, IGF2BP2, ARSI, PTGDR,
ALDH1A3, FAT1, SH2D2A, FEZ1, EXT2, RTTN, GLI1, B4GALT1, ZNF804A, S100A2, PLSCR1, BEX1, SOX11, RHCG, ARHGEF40, ADAMTSL2, OCIAD2, NKD1, SSC5D, TNFRSF12A, RCAN1, COL12A1, RUNX2, FSTL3, BMP2

Down-regulated or lower (250):
AADAC, ABCA9, ABHD12, AC007325.2, ACAD9, ACSBG1, ACSL1, ADAM11, ADTRP, AGFG2, ALDH1A1, ALDH3A2, ALDH5A1, ALDH9A1, ANKRD35, ANO9, ANXA9, AQP9, ARL4A, ARL5A, ASAP3, ASGR2, ASPG, ASPRV1, ATP7A,
AZGP1, AZGP1P1, BLMH, BTBD16, C3orf52, CBARP, CCDC6, CCSAP, CD300A, CD36, CDH22, CENPT, CERS4, CES4A, CHI3L1, CHP2, CLCN1, CLDN11, CLEC2A, CLEC2B, CMKLR2, CORO1A, CPM, CPT2, CPVL,
CRNN, CSF1, CSNK2A2, CTC-435M10.3, CTSH, CYB561D1, CYP4B1, CYP4F2, DCLK1, DDIT4L, DEPP1, DGCR5, DHRS13, DHRS3, DKK1, DLG2, DNASE1L2, DRC1, DSC1, E2F2, EBPL, EFNA3, ELF5, ELL3, EMB,
ETV7, FAAH2, FADS6, FAM131C, FAM153B, FAM162A, FATE1, FBXO10, FCHO1, FETUB, FGD2, FLG, FLG2, FMO2, FYCO1, GATB, GATM, GDF7, GFUS, GLCCI1, GLRX, GPIHBP1, GPT, GPT2, GRAMD1C,
GREM2, GSTA3, H2AC6, HDHD3, HGF, HIVEP3, HLF, HPGD, HS3ST6, HSDL2, HTR3A, IDE, IL18, IL34, IL37, INHBB, KCNK7, KIAA0513, LAMB4, LCE1A, LCE1B, LCE1D, LCE1E, LCE1F, LCE2B,
LORICRIN, LPIN3, LRATD1, LST1, LYNX1, LYPD2, LYPD6B, LYVE1, MANEAL, MAP2, MARCHF3, MIGA2, MINDY1, MKNK2, MRPL15, MTA3, MUC15, MXI1, MYB, MYC, MYCL, MYRFL, NCK1, NFE2, NFE2L3,
NFX1, NMNAT3, NOL3, NOP53, NPAS1, NRTN, NUP210, OMA1, OSBPL6, PAFAH2, PAQR7, PCP4L1, PDLIM2, PEX3, PGAP2, PGAP4, PGLYRP2, PHAF1, PHF2P2, PHYHD1, PHYHIP, PLAGL1, PLB1, PLEKHG1, PNCK,
PNPLA1, PRODH, PROS1, PSAPL1, PTGS1, PXMP4, PYDC1, RAPGEF5, RASA4CP, RASGRP1, RFC2, RNF170, RORC, RP11-10O17.1, RP11-118B18.3, RP11-1223D19.6, RP11-177C12.1, RP11-486B10.4, RP11-613M5.2, RP11-723O4.6, RP1L1, RPS5, RSPO3, RUNDC3A, SASH1,
SEC14L5, SEMA4A, SEMA4G, SEPTIN5, SEPTIN8, SERPINA12, SERPINB12, SGSM1, SH3GLB2, SLC16A14, SLC19A3, SLC1A6, SLC26A2, SLC30A1, SLC35F5, SLC45A4, SLC46A2, SLC9A9, SLURP1, SNX21, SORD2P, SOX21, SPACA9, SPN, SPRY1,
ST6GALNAC1, SYT8, TBC1D10A, TCEA3, TCHHL1, TEX264, TGM5, THEM5, TMEM74B, TMEM91, TMT1A, TNFRSF13C, TP53, TRIM10, TRIM69, TTC39C, VSIR, VWA3A, WNT16, WSCD1, XCR1, ZBTB7C, ZMYND8, ZNF395, ZNF589

Gene set: Dissociating Inflammation Case Interleukin-17A GSE122305 4
Study: GSE122305
